Elagolix sodium_HOP62
Homo sapiens, Harmonizome dataset Tahoe Therapeutics Tahoe 100M Perturbation Atlas

Elagolix sodium perturbation in HOP62 cell line (Tahoe Therapeutics)

Set type: drug perturbation
Association: gene-drug perturbation associations by differential expression of gene following drug perturbation
Measurement: gene expression by RNA-seq

Increased expression (100):
- COL5A1 (collagen type V alpha 1 chain)
- COL6A3 (collagen type VI alpha 3 chain)
- HMGA2 (high mobility group AT-hook 2)
- NAV1 (neuron navigator 1)
- PLEC (plectin)
- ACTG1 (actin gamma 1)
- LOC112694756 (uncharaterized LOC112694756)
- ITGA3 (integrin subunit alpha 3)
- FLNA (filamin A)
- PITPNC1 (phosphatidylinositol transfer protein cytoplasmic 1)
- EEF2 (eukaryotic translation elongation factor 2)
- ARHGAP22 (Rho GTPase activating protein 22)
- MLPH (melanophilin)
- IGFBP3 (insulin like growth factor binding protein 3)
- KCNMA1 (potassium calcium-activated channel subfamily M alpha 1)
- SRRM2 (serine/arginine repetitive matrix 2)
- COL7A1 (collagen type VII alpha 1 chain)
- NCOR2 (nuclear receptor corepressor 2)
- MPRIP (myosin phosphatase Rho interacting protein)
- SIPA1L1 (signal induced proliferation associated 1 like 1)
- ANXA2 (annexin A2)
- MT2A (metallothionein 2A)
- HSPA8 (heat shock protein family A (Hsp70) member 8)
- SLC6A6 (solute carrier family 6 member 6)
- CAPN2 (calpain 2)
- GLIS3 (GLIS family zinc finger 3)
- AGAP1 (ArfGAP with GTPase domain, ankyrin repeat and PH domain 1)
- EGFR (epidermal growth factor receptor)
- HLA-C (major histocompatibility complex, class I, C)
- IL11 (interleukin 11)
- RPS27A (ribosomal protein S27a)
- SLC4A7 (solute carrier family 4 member 7)
- SEPTIN9 (septin 9)
- UBC (ubiquitin C)
- GFPT2 (glutamine--fructose-6-phosphate transaminase 2)
- ENO1 (enolase 1)
- CAPRIN2 (caprin family member 2)
- ITPR2 (inositol 1,4,5-trisphosphate receptor type 2)
- MT1E (metallothionein 1E)
- PDLIM4 (PDZ and LIM domain 4)
- SLCO4A1 (solute carrier organic anion transporter family member 4A1)
- RPS3 (ribosomal protein S3)
- BACE2 (beta-secretase 2)
- BICD1 (BICD cargo adaptor 1)
- RHBDF2 (rhomboid 5 homolog 2)
- ZMIZ1 (zinc finger MIZ-type containing 1)
- RASSF8 (Ras association domain family member 8)
- AFF3 (ALF transcription elongation factor 3)
- PRRC2A (proline rich coiled-coil 2A)
- SMAD3 (SMAD family member 3)
- PODXL (podocalyxin like)
- ACTN1 (actinin alpha 1)
- VEGFA (vascular endothelial growth factor A)
- FAT1 (FAT atypical cadherin 1)
- SFPQ (splicing factor proline and glutamine rich)
- EFNA5 (ephrin A5)
- DOCK5 (dedicator of cytokinesis 5)
- AKT3 (AKT serine/threonine kinase 3)
- DDX5 (DEAD-box helicase 5)
- PHC2 (polyhomeotic homolog 2)
- SPSB1 (splA/ryanodine receptor domain and SOCS box containing 1)
- VIM (vimentin)
- TRIO (trio Rho guanine nucleotide exchange factor)
- PCBP2 (poly(rC) binding protein 2)
- ITPR3 (inositol 1,4,5-trisphosphate receptor type 3)
- EIF4H (eukaryotic translation initiation factor 4H)
- TNS1 (tensin 1)
- RACK1 (receptor for activated C kinase 1)
- VAV2 (vav guanine nucleotide exchange factor 2)
- FRMD4A (FERM domain containing 4A)
- MRC2 (mannose receptor C-type 2)
- ITPR1 (inositol 1,4,5-trisphosphate receptor type 1)
- INTS6 (integrator complex subunit 6)
- PIEZO1 (piezo type mechanosensitive ion channel component 1 (Er blood group))
- HIVEP3 (HIVEP zinc finger 3)
- AP2M1 (adaptor related protein complex 2 subunit mu 1)
- ANGPTL4 (angiopoietin like 4)
- WDR27 (WD repeat domain 27)
- COL6A2 (collagen type VI alpha 2 chain)
- SYNE2 (spectrin repeat containing nuclear envelope protein 2)
- SMTN (smoothelin)
- CEMIP (cell migration inducing hyaluronidase 1)
- DNAJC5 (DnaJ heat shock protein family (Hsp40) member C5)
- AKAP12 (A-kinase anchoring protein 12)
- ADAM19 (ADAM metallopeptidase domain 19)
- NRIP1 (nuclear receptor interacting protein 1)
- FTH1 (ferritin heavy chain 1)
- IMMP2L (inner mitochondrial membrane peptidase subunit 2)
- JAG1 (jagged canonical Notch ligand 1)
- SPOCK1 (SPARC (osteonectin), cwcv and kazal like domains proteoglycan 1)
- TPM3 (tropomyosin 3)
- AGO2 (argonaute RISC catalytic component 2)
- ZBTB38 (zinc finger and BTB domain containing 38)
- RRM2 (ribonucleotide reductase regulatory subunit M2)
- CMIP (c-Maf inducing protein)
- L1CAM (L1 cell adhesion molecule)
- ZNF638 (zinc finger protein 638)
- IQCJ-SCHIP1 (IQCJ-SCHIP1 readthrough)
- WWOX (WW domain containing oxidoreductase)
- SH2B3 (SH2B adaptor protein 3)

Decreased expression (100):
GAPDH HSP90B1 FNDC3B ELL2 FN1 ERRFI1 PTMA HSPA5 FAM13A PGK1 P4HA1 SPARC SERPINE1 CDCP1 CANX GOLGA4 SPAG9 CENPF TMSB10 LOX YWHAZ RRBP1 ZNF292 NUCKS1 RBM39
SETD5 NAMPT ANKRD28 TOP2A SBF2 PABPC1 CXCL8 PLAUR NDRG1 RLF RNMT MORF4L2 TGFBI LCORL ADM PDE10A RPS6 PKM RBPJ FTL KDM3A ERO1A NGLY1 TPX2 BCAT1
RNF24 PDIA3 PDIA6 APBB2 ITGA2 GLG1 MYL12A MAP1B KMT2E WSB1 CLTC AP3B1 TENM2 NR3C1 SEC24A UBR5 COPB1 USP3 LGALS1 NPM1 HELZ ANKRD12 MIS18BP1 TUBB6 RAB1A
KLF7 UBA6 NPEPPS P4HA2 FSTL1 ANLN RB1CC1 ZMYND8 P4HB PRKRIP1 PUM2 CDH13 COPA FOXJ3 MKI67 MIMS1 CD109 OGA UACA SFTPA2 TAOK1 S100A10 DST USP34 NUP58
